# Perturb_15174_KD_LOC157273_SRP238261

Organism: Homo sapiens
Source: Harmonizome dataset PerturbAtlas Signatures of Differentially Expressed Genes for Gene Perturbations
Set type: gene perturbation
Association: gene-gene perturbation associations by differential expression of gene A following perturbation of gene B
Measurement: gene expression by RNA-seq

KD perturbation targeting LOC157273 in primary human hepatocyte tissue (Study accession: SRP238261) (PerturbAtlas)

Increased expression (22):
- TUBA1C (tubulin alpha 1c)
- ARHGEF40 (Rho guanine nucleotide exchange factor 40)
- NUDT6 (nudix hydrolase 6)
- PLD4 (phospholipase D family member 4)
- PPP2R5D (protein phosphatase 2 regulatory subunit B'delta)
- UQCC2 (ubiquinol-cytochrome c reductase complex assembly factor 2)
- DLD (dihydrolipoamide dehydrogenase)
- ZCCHC14 (zinc finger CCHC-type containing 14)
- NANS (N-acetylneuraminate synthase)
- MKRN2 (makorin ring finger protein 2)
- ITGB1BP1 (integrin subunit beta 1 binding protein 1)
- CCNK (cyclin K)
- PPM1N (protein phosphatase, Mg2+/Mn2+ dependent 1N (putative))
- PGF (placental growth factor)
- MALSU1 (mitochondrial assembly of ribosomal large subunit 1)
- CISD3 (CDGSH iron sulfur domain 3)
- MIA3 (MIA SH3 domain ER export factor 3)
- MXRA8 (matrix remodeling associated 8)
- MYO7B (myosin VIIB)
- ALDH6A1 (aldehyde dehydrogenase 6 family member A1)
- WDR54 (WD repeat domain 54)
- PKLR (pyruvate kinase L/R)

Decreased expression (7):
ARHGAP45, THAP3, TMEM50B, USP30, KCP, MRPS34, BDKRB1
